MYC OE U2OS HUMAN GSE66927 RNASEQ DOWN
Homo sapiens, ChEA3 benchmark signatures

Content: genes that go down after a single transcription factor is knocked out, knocked down or overexpressed (GEO study)

Genes (397):
MAGED2 HSP90AB1 PKM TSPAN3 ACTN1 PRRC2A SF3B1 SH3BGRL3 TMED4 MAGEA4 CST3 S100A6 TM9SF2 RPL9 SLC3A2 RTN4 ATP5F1B COL6A3 GAPDH FLNA ABL2 FLNC FAF2 MAGED1 HNRNPF
MCM5 DUT LRRC8A RPN2 CLSTN3 GLG1 ANLN NBPF14 EEF1A1P13 ANXA1 SEZ6L2 UGGT1 THBS1 NBPF26 SEC63 TENM2 RPL8 CCZ1 MYADM CD63 GSPT1 ALDH1B1 LFNG P4HB VCL
VDAC1 USP34 HINT1 EIF3C APMAP RPN1 LAMC1 CLTC NOTCH2 COL6A2 CRIM1 H2BC15 TM4SF1 GOLIM4 ITGA5 H2AZ1 FBLN1 DNAJA1 H4C8 HLA-C RPL18AP3 SLC5A6 GCN1 RPL7P9 AHNAK2
H2BC4 TMSB4X NPC1 KRT18 STAT1 RCC2 CLPX LAMB3 EEF1A1P5 RPL30 HAT1 POLR1A ATRAID DNAJC7 SDC4 LMF2 GANAB L1CAM COX6A1 SRRM2 APP YBX1 MT-CO2 TMBIM6 H2BC5
POGZ SLC39A14 CD81 TENM3 NOMO1 XRCC6 SUN2 MRPL52 HMGB1 CELF1 RCN2 MMP9 LMNB1 CDC50A TUBB4B TNFRSF10B TMEM165 STEAP3 GRINA HUWE1 MT1E PGK1 ECM1 TIMP2 TMEM101
PCOLCE2 IGF2R PSMB3 MMP2 ALCAM TGFB2 TM9SF4 PSMC5 ITGB5 SERPINH1 PVR OSMR YWHAQ ITGAV BPNT2 TMEM9 LTBP4 RTN3 H4C14 ALDOA PHB2 UBR5 RNF40 AXL SPCS3
CD109 PRPF40A ACTR2 GPHRA MT-CO3 NOL10 HSPB1 HACD3 CCDC47 LPCAT3 GLS2 B4GALT1 CTC1 TEX261 WDR6 CAP1 GGH PXDN CTSZ PPIB GPC1 MED15 PLXNB2 TMED9 VARS1
COX7A2L OLFML3 MYH9 TERF2 ATP13A2 BNIP2 TAPBP EEF2 NPTN DPAGT1 EEF1A1P19 GPRC5A SCRIB RCN1P2 FSTL1 DYNC1H1 RAB11A ADRM1 NOTCH3 CCT3 ERBIN COL1A1 CMTM3 SLC22A5 MARS1
AEBP1 MTCH1 TUBA1C HM13 BMP1 PCBP2 GALNT18 HYOU1 ACTB ATF7IP CT45A5 DHRS7 EEF1A1P6 NCSTN TMEM59 RCN3 H2AC20 NUP210 FBN2 GPAA1 SDC1 CRTAP LGALS3BP SRRT APLP2
VCP SDF4 PTMS DDX21 MDK CD9 ACSL3 MCAM HNRNPK VIM HSPA5 ATF6B ATP6V0C HNRNPA2B1 NID1 DHCR24 EMP3 COL6A1 LTN1 MTRNR2L10 ACTG1P10 ESYT1 EDIL3 TSPAN4 EPRS1
ERGIC3 ABCA2 MVP SEL1L ECE1 CLU LAMP2 H4C2 NBPF9 PIGT CD151 ERO1A ARPC1A ACTN4 TPP1 FADS2 EEA1 PPT2 RPL10A TGOLN2 GALNT2 SMCHD1 ITGB1 STT3A CLSTN1
COL12A1 PPP1CC TMED2 ANXA11 CALR MT-ND4 LDLR ENO1 CCN1 HADHA NUMA1 FN1 SQSTM1 PHB1 ANXA2 MXRA8 PCYOX1 ZMPSTE24 DDX5 PDIA6 DSCC1 MOGS RPS10-NUDT3 CTSB PLOD1
NOMO3 CD44 GPD2 KDELR2 CUL2 ATP6AP1 HSP90B1 SYT11 TMED10 H1-4 HNRNPAB GRN NUCB1 LRP10 CNTNAP1 HSPA8 LTBR PUF60 CSPG4 IGF1R MT-CO1 LAPTM4A MTRNR2L1 COL4A2 ITGB1P1
TUBB2A ELOVL5 MRC2 TUBA1B HGS SLC12A7 RPL26L1 HINT3 ITGA3 HEG1 AGRN SFPQ PRPF8 CYB5R1 MT-ATP6 FZD2 HSPG2 PPM1G ADAM15 LAMA5 MMP14 QSOX2 UBE2C TUBA1A TMED7
NOB1 PRDX5 MT2A PARP14 CS PDIA3 SERF2 RPS15A TMEM123 PRKDC H3C2 G3BP1 CD59 HNRNPU LGALS1 FKBP10 PRMT1 SYPL1 SCPEP1 MTRNR2L6 NPM1P27 SEPTIN9 OS9 ALG10 PTK7
AHNAK HNRNPH1 DAG1 COX7C B2M CANX KTN1 EMC1 SPPL2A CFL1 TACC3 ZFHX3 DHCR7 RPL14 MACF1 SPARC WFS1 TTYH3 UBC SCARB2 CLUH MT-CYB
